Set: LJP009 HCC515 24H-PF-3758309-1.11
Species: Homo sapiens
Database: Enrichr library LINCS L1000 Chem Pert
Set type: genes differentially expressed after treatment with a drug or compound
Resource: https://clue.io/

Up-regulated or higher (38):
GPX1 TIPARP F2RL1 PLEK TFPI MYLIP FASTKD5 ME1 WDTC1 SLC39A6 CMTM6 ILK ATP2B1 SERPING1 POLD4 SLC1A1 TMOD1 MYO6 MAPKAPK2 SCG2 MSX1 LDLR P2RX4 MAPT DYNLRB1
HTATIP2 PDLIM5 TPP1 PLIN2 HSPA1A DUSP3 F13A1 H1-0 CD46 SCAND1 TMBIM6 ADAM10 HSD17B11

Down-regulated or lower (89):
- FABP5 (fatty acid binding protein 5)
- AUTS2 (activator of transcription and developmental regulator AUTS2)
- DTL (denticleless E3 ubiquitin protein ligase adapter)
- KIF11 (kinesin family member 11)
- MCM5 (minichromosome maintenance complex component 5)
- H4C3 (H4 clustered histone 3)
- MYC (MYC proto-oncogene, bHLH transcription factor)
- JCHAIN (joining chain of multimeric IgA and IgM)
- PAICS (phosphoribosylaminoimidazole carboxylase and phosphoribosylaminoimidazolesuccinocarboxamide synthase)
- TYMS (thymidylate synthetase)
- MGP (matrix Gla protein)
- IPO13 (importin 13)
- EIF1AY (eukaryotic translation initiation factor 1A Y-linked)
- EFEMP1 (EGF-like fibulin extracellular matrix protein 1)
- ITGB1BP1 (integrin subunit beta 1 binding protein 1)
- ZWINT (ZW10 interacting kinetochore protein)
- TMEM243 (transmembrane protein 243)
- DMTF1 (cyclin D binding myb like transcription factor 1)
- KDM5D (lysine demethylase 5D)
- DUT (deoxyuridine triphosphatase)
- AQP3 (aquaporin 3 (Gill blood group))
- EZH2 (enhancer of zeste 2 polycomb repressive complex 2 subunit)
- HPRT1 (hypoxanthine phosphoribosyltransferase 1)
- MCM3 (minichromosome maintenance complex component 3)
- FANCI (FA complementation group I)
- BACE2 (beta-secretase 2)
- NIBAN1 (niban apoptosis regulator 1)
- BIRC5 (baculoviral IAP repeat containing 5)
- PLBD1 (phospholipase B domain containing 1)
- MTHFD2 (methylenetetrahydrofolate dehydrogenase (NADP+ dependent) 2, methenyltetrahydrofolate cyclohydrolase)
- DDX3Y (DEAD-box helicase 3 Y-linked)
- FOSL1 (FOS like 1, AP-1 transcription factor subunit)
- GGH (gamma-glutamyl hydrolase)
- COL9A3 (collagen type IX alpha 3 chain)
- GINS2 (GINS complex subunit 2)
- SRM (spermidine synthase)
- MYBL1 (MYB proto-oncogene like 1)
- NME1 (NME/NM23 nucleoside diphosphate kinase 1)
- OPN3 (opsin 3)
- CCNB2 (cyclin B2)
- CADM1 (cell adhesion molecule 1)
- SPARC (secreted protein acidic and cysteine rich)
- IGLL3P (immunoglobulin lambda like polypeptide 3, pseudogene)
- CYTL1 (cytokine like 1)
- S100A2 (S100 calcium binding protein A2)
- PCLAF (PCNA clamp associated factor)
- RFC2 (replication factor C subunit 2)
- TUSC3 (tumor suppressor candidate 3)
- RANBP1 (RAN binding protein 1)
- MARCKSL1 (MARCKS like 1)
- CDC45 (cell division cycle 45)
- USP1 (ubiquitin specific peptidase 1)
- HMGB2 (high mobility group box 2)
- PYCR1 (pyrroline-5-carboxylate reductase 1)
- FEN1 (flap structure-specific endonuclease 1)
- PRC1 (protein regulator of cytokinesis 1)
- CCNA2 (cyclin A2)
- IGLL1 (immunoglobulin lambda like polypeptide 1)
- RGS1 (regulator of G protein signaling 1)
- SFRP1 (secreted frizzled related protein 1)
- CCNB1 (cyclin B1)
- ITM2A (integral membrane protein 2A)
- PHGDH (phosphoglycerate dehydrogenase)
- HSPD1 (heat shock protein family D (Hsp60) member 1)
- TRIP13 (thyroid hormone receptor interactor 13)
- GPNMB (glycoprotein nmb)
- POLE2 (DNA polymerase epsilon 2, accessory subunit)
- RPS4Y1 (ribosomal protein S4 Y-linked 1)
- CTSH (cathepsin H)
- SUV39H1 (SUV39H1 histone lysine methyltransferase)
- TK1 (thymidine kinase 1)
- TOP2A (DNA topoisomerase II alpha)
- MCM2 (minichromosome maintenance complex component 2)
- DHFR (dihydrofolate reductase)
- YKT6 (YKT6 vesicular SNARE protein)
- RFC3 (replication factor C subunit 3)
- RRM2 (ribonucleotide reductase regulatory subunit M2)
- GUSBP11 (GUSB pseudogene 11)
- MCM4 (minichromosome maintenance complex component 4)
- S100B (S100 calcium binding protein B)
- GINS1 (GINS complex subunit 1)
- PCNA (proliferating cell nuclear antigen)
- CENPU (centromere protein U)
- MAD2L1 (mitotic arrest deficient 2 like 1)
- IGL (immunoglobulin lambda locus)
- MFHAS1 (multifunctional ROCO family signaling regulator 1)
- CDK1 (cyclin dependent kinase 1)
- HSPA8 (heat shock protein family A (Hsp70) member 8)
- SERPINE2 (serpin family E member 2)
